Gene list: Family Lmna-Related Implicated Pathogenesis GSE125990 2
Species: Homo sapiens
Database: Enrichr library RNAseq Automatic GEO Signatures Human
Study: GSE125990
Set type: genes differentially expressed between conditions of a GEO RNA-seq study

Up-regulated or higher (250):
ABLIM3, AC007192.4, AC009950.1, AC090498.1, ACBD5, ADAMTSL4, ADGRL4, ADK, AMIGO3, ANP32E, APOBEC3B, ARHGAP11A, ARHGAP11B, ARR3, ASPM, AURKB, AVEN, BBC3, BCAT1, BCL3, BORA, C1orf74, CACYBP, CC2D2A, CCDC144BP,
CCHCR1, CCNA2, CCNB1, CCNB2, CCNF, CDC20, CDC25B, CDC25C, CDC7, CDCA2, CDCA8, CDKN3, CENPA, CENPF, CENPH, CENPK, CENPM, CENPU, CEP152, CEP295, CEP55, CH17-472G23.1, CHEK1, CKS2, CNTRL,
CPEB1, CPS1, CSPG4P10, CTD-2116N17.1, DDIT3, DDIT4, DDX12P, DEF6, DEPDC1, DLGAP5, DMC1, DNASE1L1, DNMT3B, DTL, DTYMK, E2F7, E2F8, EEF1E1-BLOC1S5, ELOVL6, EME1, ENPEP, EPOR, ERCC6L, ERI2, ESPL1,
ETAA1, FABP5P7, FBXO43, FOXM1, FRMD3, FRMPD3, FZD2, G0S2, GABRB3, GINS1, GINS2, GINS4, GJA3, GLI1, GLI2, GMNN, GNG4, GOLGA2P10, GOLGA2P7, GPM6A, GPSM2, GRPEL2, GSTA1, GTSE1, H2AC11,
H2AZ1, H2BP1, HERC2P2, HIRIP3, HJURP, HLTF, HMGB2, HMMR, IFIT2, IKZF2, IPO9, JADE1, KCNE4, KCNMB3, KICS2, KIF15, KIF18B, KIF20A, KIF26B, KIF2C, KISS1, KLHL38, LAMB3, LARS2, LMNB1,
LRIG3, LRRC20, LRRC37A, LRRC8D, LSM4, LZTS1, MAD2L1, MAMSTR, MBP, MCM4, MCM6, METTL18, MID1IP1, MIS18BP1, MND1, MPHOSPH9, MT1L, MTHFD1, MTMR4, MVK, MYBL2, NCAPD2, NCAPH, NCKIPSD, NEIL3,
NEK2, NPAT, NR1D1, NRM, NUF2, NUSAP1, OIP5, OPHN1, P2RY6, PAFAH1B3, PARPBP, PCDH1, PDE7B, PEG10, PFAS, PHF19, PKIA, PLCL2, PLS1, POLE2, POLQ, PPP1R14B, PRC1, PRELID2, PRIM1,
PRR11, PRR12, PSRC1, PTAFR, PTTG1, PUS7L, RAB30, RAC2, RAD51, RAD54B, RFC2, RHEBL1, RIMBP3, RMI1, RNASEH2A, RP11-762I7.5, RPA3, RTL9, RUMY2, RUMY4, RWDD2B, SACK1D, SEC11C, SEPHS1, SH3BGRL2,
SHCBP1, SKA1, SKA3, SLC37A4, SLC38A5, SMC2, SMS, SOX12, SPC24, STARD13, STMN1, TACC3, TARS2, TBC1D31, TBCD, TET1, TFB1M, THOC5, TK1, TMEM160, TPX2, TRAIP, TRIM46, TRIP13, TRMT1L,
TROAP, TSPAN10, TTK, TXNIP, TYMS, UBALD2, UBE2T, UCP2, UHRF2, USP37, VAMP1, VAT1L, WDR76, XPO1, YEATS4, ZBED8, ZC3H4, ZFP62, ZIC5, ZNF175, ZNF185, ZNF436, ZNF624, ZNF658B, ZNF772

Down-regulated or lower (250):
A4GALT, ABCB4, ABTB2, AC004057.1, AC023283.1, AC026348.1, ACOX3, ACSL1, ACVR2A, ADGRL1, ADRA2A, AHRR, AL135787.1, ALPK2, AMOTL1, ANKRD29, ANKS6, ARFGEF3, ARHGAP45, ASB6, ASPHD2, ATMIN, AXIN1, BAHD1, BEAN1,
BEND7, BRINP1, C16orf54, C2CD2, CACNA1G, CAMK2N1, CD24, CDON, CDR2, CELF2, CERKL, CHRNA10, CHST2, CLIP2, CLK4, CMTM3, CMTM4, CNKSR2, COL12A1, COL16A1, CPE, CPZ, CRY2, CTC-260F20.3, CTSO,
CUL4B, CXCL16, DCLK1, DDX5, DENND2C, DENND6B, DKK2, DNAAF11, DOC2B, DOCK4, DRAXIN, DUSP14, DUSP3, DVL3, EBF1, EHBP1, EIF2AK3, EIF4E3, ELMO3, EMP1, ENC1, ENDOV, ENPP5, ENTPD7, ERICH2,
FAM169BP, FAM182B, FAM43A, FARP2, FBLN1, FBXW12, FBXW7, FCGRT, FMOD, GAA, GADD45G, GFOD2, GLIS2, GMEB2, GMPPB, GPR153, GPR27, GPR37, GUCY1A2, HEXIM1, HIPK3, HIVEP1, HSBP1, HSPA2, ID1,
ID2, ID4, IFITM10, IL20RA, IL6R, IQSEC1, ITGA4, ITIH5, ITPRIPL2, JAM2, KBTBD11, KBTBD2, KCNIP3, KCTD5, KIAA0232, KLF13, KLHL17, KLHL2, KLHL29, KNDC1, LDLRAD2, LEP, LGALS2, LRRC32, LRRC73,
MAFB, MAGEL2, MAML3, MAOA, MAP2K3, MASP2, MAST3, METRNL, MID1, MIOX, MOB3C, MXRA5Y, MYL5, MYO1D, MYO1E, NANOS1, NBL1, NDEL1, NECTIN3, NFATC1, NINJ1, NPR1, NR2F1, NR4A1, NR4A3,
NTN1, OSGIN1, OVGP1, PALM2AKAP2, PCDHB5, PCSK1N, PDE4A, PEDS1, PEDS1-UBE2V1, PER2, PITPNA, PIWIL4, PLEKHD1, PLEKHG2, PLEKHG3, PLEKHH2, PREX1, PREX2, PRKN, PRR5, PTP4A3, PTPRJ, PXDC1, PXYLP1, QRICH2,
RAB11FIP3, RAB41, RAB4B-EGLN2, RGCC, RGPD6, RNF149, RP11-295K3.1, RP11-468E2.2, RP3-403A15.5, RPS26, RTL10, RTL5, S1PR2, SAMD4A, SAV1, SELENOP, SEMA5A, SERTAD3, SH3BP4, SHB, SIPA1L2, SIRPA, SLC30A7, SLC7A6, SLIT3,
SMAD3, SMG1P2, SNX9, SPATA18, SPATA2, SPATA2L, SPEN, SPHK1, SRC, SRGAP3, SRRM3, SRSF5, SRXN1, SSBP3, ST8SIA1, STRN3, SULT1A4, SWAP70, TAMALIN, TBC1D10A, TBC1D8, TCF7, TCN2, TEN1-CDK3, TESK1,
TGFBR1, TLE3, TMEM100, TMEM255B, TMEM87B, TNRC6C, TOLLIP, TRAF5, TSPAN11, TTC39C, TUB, TUBA8, UBE2Q1, VASN, VIT, VWCE, WASL, WDR37, WSB1, WTIP, ZCCHC24, ZFC3H1, ZNF316, ZNF703, ZNF841
